BRD-U68942961_-666_MCF7_6.0_h_10.0_um
Homo sapiens, Harmonizome dataset LINCS L1000 CMAP Signatures of Differentially Expressed Genes for Small Molecules

Set type: small molecule perturbation
Association: gene-small molecule associations by differential expression of gene following small molecule perturbation
Measurement: gene expression by L1000 assay

Increased expression (104):
1060P11.3 ACSL1 ACSL3 AKR1B10 ALB AMDHD2 AMIGO2 AP1G2 APOBEC3B APOBEC3G AREG ASPH ATF3 ATF4 ATP1B1 AZGP1 BHLHE40 BTG2 CCL20 CCNL1 CD36 CDKN2A CEMIP2 CFB CPD
CXCL13 DCLK1 DDIT3 DDIT4 DDX42 DLK1 DUSP1 DUSP4 DUSP5 EIF4A2 EREG FASN FNDC3B G0S2 GAGE3 GSAP H1-2 H2AC6 H2BC12L H2BC21 H2BC5 HIVEP2 HMGCR HOOK2 HTATIP2
ICAM1 IER3 IFRD1 IL6ST INSIG1 KLF6 LDLR LOC399491 LTF LY6E MCL1 MGLL MLPH MX2 MYC NEAT1 NEU1 NFKBIA NPC1 PDPK1 PILRB PKD1P1 PPP1R15A PRSS21 RELB
RRAGC S100P SAT1 SCD SCGB2A2 SCNN1A SELENOP SERPINI1 SFRP1 SLC2A6 SLC38A1 SNHG32 SOD2 SRRM2 STX1A TIPARP TMPRSS3 TNFAIP2 TNFAIP3 TNFAIP6 TOMM34 TSC22D3 TTC3 TXNIP TXNL4B
XIST ZC3H12A ZFP36 ZNF767P

Decreased expression (59):
- AGPAT5 (1-acylglycerol-3-phosphate O-acyltransferase 5)
- ARHGDIB (Rho GDP dissociation inhibitor beta)
- AXL (AXL receptor tyrosine kinase)
- B3GNT1
- C1QB (complement C1q B chain)
- CCDC86 (coiled-coil domain containing 86)
- CCNE2 (cyclin E2)
- CD14 (CD14 molecule)
- CD53 (CD53 molecule)
- CD81 (CD81 molecule)
- CD99 (CD99 molecule (Xg blood group))
- CDC25A (cell division cycle 25A)
- CEBPA (CCAAT enhancer binding protein alpha)
- CHPT1 (choline phosphotransferase 1)
- CRYBG1 (crystallin beta-gamma domain containing 1)
- DDX3Y (DEAD-box helicase 3 Y-linked)
- DPYSL2 (dihydropyrimidinase like 2)
- EFEMP1 (EGF-like fibulin extracellular matrix protein 1)
- EFNB2 (ephrin B2)
- EIF5A (eukaryotic translation initiation factor 5A)
- EXOSC4 (exosome component 4)
- FABP5 (fatty acid binding protein 5)
- FEN1 (flap structure-specific endonuclease 1)
- G3BP1 (G3BP stress granule assembly factor 1)
- GABPB1 (GA binding protein transcription factor subunit beta 1)
- GLRX2 (glutaredoxin 2)
- GOT2 (glutamic-oxaloacetic transaminase 2)
- GSTP1 (glutathione S-transferase pi 1)
- HSPA1A (heat shock protein family A (Hsp70) member 1A)
- IL1R2 (interleukin 1 receptor type 2)
- KCTD12 (potassium channel tetramerization domain containing 12)
- KHDRBS3 (KH RNA binding domain containing, signal transduction associated 3)
- KIF14 (kinesin family member 14)
- LAPTM5 (lysosomal protein transmembrane 5)
- LMO2 (LIM domain only 2)
- LPAR6 (lysophosphatidic acid receptor 6)
- MKNK1 (MAPK interacting serine/threonine kinase 1)
- MRPL16 (mitochondrial ribosomal protein L16)
- MRPL57 (mitochondrial ribosomal protein L57)
- NME4 (NME/NM23 nucleoside diphosphate kinase 4)
- NR2F2 (nuclear receptor subfamily 2 group F member 2)
- NT5DC2 (5'-nucleotidase domain containing 2)
- PARP1 (poly(ADP-ribose) polymerase 1)
- PEBP1 (phosphatidylethanolamine binding protein 1)
- PI3 (peptidase inhibitor 3)
- PLCB3 (phospholipase C beta 3)
- PPP1R3C (protein phosphatase 1 regulatory subunit 3C)
- PXDN (peroxidasin)
- RAB31 (RAB31, member RAS oncogene family)
- RAD51C (RAD51 paralog C)
- REG1A (regenerating family member 1 alpha)
- RHOBTB3 (Rho related BTB domain containing 3)
- RPP38 (ribonuclease P/MRP subunit p38)
- RPS4Y1 (ribosomal protein S4 Y-linked 1)
- SACS (sacsin molecular chaperone)
- SASH3 (SAM and SH3 domain containing 3)
- SORD (sorbitol dehydrogenase)
- STAB1 (stabilin 1)
- TUBB4B (tubulin beta 4B class IVb)
